Organism: Homo sapiens
Source: Harmonizome dataset CMAP Signatures of Differentially Expressed Genes for Small Molecules
Set type: small molecule perturbation
Association: gene-small molecule associations by differential expression of gene following small molecule perturbation
Measurement: gene expression by microarray

Increased expression (99):
- ATF3 (activating transcription factor 3)
- BCL3 (BCL3 transcription coactivator)
- BIRC3 (baculoviral IAP repeat containing 3)
- BRD2 (bromodomain containing 2)
- CCL2 (C-C motif chemokine ligand 2)
- CCN1 (cellular communication network factor 1)
- CCN2 (cellular communication network factor 2)
- CCNL1 (cyclin L1)
- CD83 (CD83 molecule)
- CDKN2AIP (CDKN2A interacting protein)
- CXCL8 (C-X-C motif chemokine ligand 8)
- CYP1A1 (cytochrome P450 family 1 subfamily A member 1)
- CYP1B1 (cytochrome P450 family 1 subfamily B member 1)
- DDIT3 (DNA damage inducible transcript 3)
- DDX60 (DExD/H-box helicase 60)
- DHRS2 (dehydrogenase/reductase 2)
- DLX2 (distal-less homeobox 2)
- DPY19L2P2 (DPY19L2 pseudogene 2)
- DUSP1 (dual specificity phosphatase 1)
- DUSP10 (dual specificity phosphatase 10)
- DUSP6 (dual specificity phosphatase 6)
- EFNA1 (ephrin A1)
- EGR1 (early growth response 1)
- EGR2 (early growth response 2)
- EGR4 (early growth response 4)
- ELF3 (E74 like ETS transcription factor 3)
- EPHA2 (EPH receptor A2)
- FOS (Fos proto-oncogene, AP-1 transcription factor subunit)
- FOSB (FosB proto-oncogene, AP-1 transcription factor subunit)
- GEM (GTP binding protein overexpressed in skeletal muscle)
- H1-2 (H1.2 linker histone, cluster member)
- H1-3 (H1.3 linker histone, cluster member)
- H2AC11 (H2A clustered histone 11)
- H2AC13 (H2A clustered histone 13)
- H2AC14 (H2A clustered histone 14)
- H2AC8 (H2A clustered histone 8)
- H2AJ (H2A.J histone)
- H2BC10 (H2B clustered histone 10)
- H2BC11 (H2B clustered histone 11)
- H2BC17 (H2B clustered histone 17)
- H2BC21 (H2B clustered histone 21)
- H2BC4 (H2B clustered histone 4)
- H2BC6 (H2B clustered histone 6)
- H2BC7 (H2B clustered histone 7)
- H2BC8 (H2B clustered histone 8)
- H2BC9 (H2B clustered histone 9)
- H3C10 (H3 clustered histone 10)
- H3C2 (H3 clustered histone 2)
- H3C7 (H3 clustered histone 7)
- H4C3 (H4 clustered histone 3)
- H4C4 (H4 clustered histone 4)
- H4C8 (H4 clustered histone 8)
- HES1 (hes family bHLH transcription factor 1)
- ICAM1 (intercellular adhesion molecule 1)
- ID1 (inhibitor of DNA binding 1)
- ID2 (inhibitor of DNA binding 2)
- ID3 (inhibitor of DNA binding 3)
- ID4 (inhibitor of DNA binding 4)
- IER2 (immediate early response 2)
- IFIT1 (interferon induced protein with tetratricopeptide repeats 1)
- IL6 (interleukin 6)
- IRF1 (interferon regulatory factor 1)
- JUN (Jun proto-oncogene, AP-1 transcription factor subunit)
- JUNB (JunB proto-oncogene, AP-1 transcription factor subunit)
- KDM6A (lysine demethylase 6A)
- KDM6B (lysine demethylase 6B)
- KLF10 (KLF transcription factor 10)
- KMO (kynurenine 3-monooxygenase)
- LINS1 (lines homolog 1)
- MAFF (MAF bZIP transcription factor F)
- MCL1 (MCL1 apoptosis regulator, BCL2 family member)
- NFKB2 (nuclear factor kappa B subunit 2)
- NFKBIA (NFKB inhibitor alpha)
- NFKBIE (NFKB inhibitor epsilon)
- NR4A3 (nuclear receptor subfamily 4 group A member 3)
- OASL (2'-5'-oligoadenylate synthetase like)
- PHLDA1 (pleckstrin homology like domain family A member 1)
- PLA2G4C (phospholipase A2 group IVC)
- PMAIP1 (phorbol-12-myristate-13-acetate-induced protein 1)
- PNRC1 (proline rich nuclear receptor coactivator 1)
- PPP1R15A (protein phosphatase 1 regulatory subunit 15A)
- PPP4R3A (protein phosphatase 4 regulatory subunit 3A)
- PSPC1 (paraspeckle component 1)
- RASSF1 (Ras association domain family member 1)
- RELB (RELB proto-oncogene, NF-kB subunit)
- RND1 (Rho family GTPase 1)
- SFPQ (splicing factor proline and glutamine rich)
- SLC30A1 (solute carrier family 30 member 1)
- SRCAP (Snf2 related CREBBP activator protein)
- STYK1 (STY kinase 1)
- TAP1 (transporter 1, ATP binding cassette subfamily B member)
- TEX14 (testis expressed 14, intercellular bridge forming factor)
- TNF (tumor necrosis factor)
- TNFAIP3 (TNF alpha induced protein 3)
- TXNIP (thioredoxin interacting protein)
- ZFP36 (ZFP36 zinc finger CCCH-type)
- ZMYM5 (zinc finger MYM-type containing 5)
- ZNF335 (zinc finger protein 335)
- ZNF442 (zinc finger protein 442)

Decreased expression (99):
- SACS (sacsin molecular chaperone)
- RAI14 (retinoic acid induced 14)
- THNSL1 (threonine synthase like 1)
- SLC9A2 (solute carrier family 9 member A2)
- MATN2 (matrilin 2)
- MARF1 (meiosis regulator and mRNA stability factor 1)
- ZNF232 (zinc finger protein 232)
- SLC38A1 (solute carrier family 38 member 1)
- GAB2 (GRB2 associated binding protein 2)
- BMAL2 (basic helix-loop-helix ARNT like 2)
- PRR15L (proline rich 15 like)
- ABHD18 (abhydrolase domain containing 18)
- LPCAT1 (lysophosphatidylcholine acyltransferase 1)
- IFI6 (interferon alpha inducible protein 6)
- PCYT2 (phosphate cytidylyltransferase 2, ethanolamine)
- AGPAT5 (1-acylglycerol-3-phosphate O-acyltransferase 5)
- ADORA2B (adenosine A2b receptor)
- ZNF106 (zinc finger protein 106)
- CRYBG1 (crystallin beta-gamma domain containing 1)
- DKK1 (dickkopf Wnt signaling pathway inhibitor 1)
- BAG3 (BAG cochaperone 3)
- CCDC51 (coiled-coil domain containing 51)
- HILPDA (hypoxia inducible lipid droplet associated)
- LOC202181
- MCM3AP-AS1 (MCM3AP antisense RNA 1)
- PAGR1 (PAXIP1 associated glutamate rich protein 1)
- FANCF (FA complementation group F)
- ENTREP3 (endosomal transmembrane epsin interactor 3)
- MRPS2 (mitochondrial ribosomal protein S2)
- UBL4A (ubiquitin like 4A)
- CROT (carnitine O-octanoyltransferase)
- ADGRA3 (adhesion G protein-coupled receptor A3)
- SCO2 (synthesis of cytochrome C oxidase 2)
- ZNF248 (zinc finger protein 248)
- MEGF9 (multiple EGF like domains 9)
- APEX1 (apurinic/apyrimidinic endodeoxyribonuclease 1)
- ZNF652 (zinc finger protein 652)
- VANGL1 (VANGL planar cell polarity protein 1)
- PIK3C2B (phosphatidylinositol-4-phosphate 3-kinase catalytic subunit type 2 beta)
- TBC1D16 (TBC1 domain family member 16)
- HSPA8 (heat shock protein family A (Hsp70) member 8)
- SPC25 (SPC25 component of NDC80 kinetochore complex)
- SCUBE2 (signal peptide, CUB domain and EGF like domain containing 2)
- RPP25 (ribonuclease P/MRP subunit p25)
- IMP3 (IMP U3 small nucleolar ribonucleoprotein 3)
- PMP22 (peripheral myelin protein 22)
- AMIGO2 (adhesion molecule with Ig like domain 2)
- AGAP1 (ArfGAP with GTPase domain, ankyrin repeat and PH domain 1)
- RAP1GAP2 (RAP1 GTPase activating protein 2)
- VSIG10 (V-set and immunoglobulin domain containing 10)
- CBR3 (carbonyl reductase 3)
- POP7 (POP7 ribonuclease P/MRP subunit)
- FZD4 (frizzled class receptor 4)
- PPM1H (protein phosphatase, Mg2+/Mn2+ dependent 1H)
- LOC730101 (uncharacterized LOC730101)
- LCMT1 (leucine carboxyl methyltransferase 1)
- XBP1 (X-box binding protein 1)
- C1orf174 (chromosome 1 open reading frame 174)
- MAGEH1 (MAGE family member H1)
- ZMAT3 (zinc finger matrin-type 3)
- MAMLD1 (mastermind like domain containing 1)
- ASB13 (ankyrin repeat and SOCS box containing 13)
- PPP1R3D (protein phosphatase 1 regulatory subunit 3D)
- TRIM45 (tripartite motif containing 45)
- CEBPA (CCAAT enhancer binding protein alpha)
- THYN1 (thymocyte nuclear protein 1)
- PGCKA1 (PDCD10 and GCKIII kinases associated 1)
- THAP4 (THAP domain containing 4)
- SPANXC (SPANX family member C)
- BRINP3 (BMP/retinoic acid inducible neural specific 3)
- TRAF5 (TNF receptor associated factor 5)
- PARD6A (par-6 family cell polarity regulator alpha)
- LGR4 (leucine rich repeat containing G protein-coupled receptor 4)
- SMPDL3B (sphingomyelin phosphodiesterase acid like 3B)
- GSTO1 (glutathione S-transferase omega 1)
- TFDP1 (transcription factor Dp-1)
- FPGT (fucose-1-phosphate guanylyltransferase)
- GUSBP3 (GUSB pseudogene 3)
- SLC26A2 (solute carrier family 26 member 2)
- AHSA1 (activator of HSP90 ATPase activity 1)
- SNHG3 (small nucleolar RNA host gene 3)
- HSPA1A (heat shock protein family A (Hsp70) member 1A)
- MAP6D1 (MAP6 domain containing 1)
- ABCD3 (ATP binding cassette subfamily D member 3)
- INHBB (inhibin subunit beta B)
- C1orf216 (chromosome 1 open reading frame 216)
- ECI2 (enoyl-CoA delta isomerase 2)
- PIK3R1 (phosphoinositide-3-kinase regulatory subunit 1)
- ARID3A (AT-rich interaction domain 3A)
- KCNS3 (potassium voltage-gated channel modifier subfamily S member 3)
- SALL2 (spalt like transcription factor 2)
- CCNG1 (cyclin G1)
- DOLK (dolichol kinase)
- NCK2 (NCK adaptor protein 2)
- LYPLA2P1 (LYPLA2 pseudogene 1)
- DPYSL2 (dihydropyrimidinase like 2)
- GEMIN6 (gem nuclear organelle associated protein 6)
- B3GNT1
- THAP11 (THAP domain containing 11)

Gene set: anisomycin-5364
